Organism: Mus musculus
Source: Enrichr library Disease Perturbations from GEO
Set type: genes differentially expressed in disease samples or models against controls
Resource: http://www.ncbi.nlm.nih.gov/geo/

Up-regulated or higher (237):
2310022B05Rik, Actn4, Adam9, Antxr1, Ap3s1, App, Arxes2, Asah1, Atp5f1a, Atp5pb, Atp5pd, AY036118, Basp1, Bgn, Bmp4, Bpnt2, Calm1, Calm2, Calu, Canx, Capza2, Ccdc80, Ccl2, Ccn5, Ccng1,
Ccnl1, Cd164, Cd81, Cd9, Cdh11, Cdh2, Cdk2ap1, Cfl1, Chmp4b, Ckap4, Clptm1l, Cltc, Cnn3, Col11a1, Col12a1, Col1a1, Col1a2, Col3a1, Col4a1, Col4a2, Col5a1, Col5a2, Col6a1, Col6a2, Col6a3,
Col8a1, Col8a2, Creb3l1, Crtap, Csde1, Ctbp1, Cthrc1, Ctnnb1, Ddost, Dek, Dennd5a, Dnajb11, Dnajc9, Dpysl2, Ei24, Elovl5, Emc3, F2r, Fas, Fat1, Fbn2, Fhl1, Fkbp9, Fn1, Fos,
Frmd6, Fscn1, Fstl1, Gas6, Gbp2, Gdi2, Gm10335, Gm12191, Gm13363, Gm13430, GM19420, Gm2710, GM3601, Gm4076, Gm5643, Gnai2, Gnb1, Gng12, Grb10, Gtse1, H19, Hacd1, Hint1, Hmgb1, Hmgn1,
Hmgn2-ps1, Hnrnpab, Hnrnpk, Hsp90b1, Icam1, Ifitm3, Igf2, Igfbp2, Igfbp3, Igfbp4, Isg20, Itm2a, Kdelr2, Lamp1, Lamp2, Laptm4a, Lasp1, Lgalsl, LHFP, LOC100504949, Lox, Loxl1, Ltbp2, Lum, Lxn,
Manf, Mest, Mettl9, Mgp, Mmp2, Morf4l1, Morf4l1-ps1, Morf4l2, Mtch1, Myadm, Myh10, Myh9, Myl12a, Myl12b, Nbea, Nckap1, Nedd4, Nfkbia, Oaz1, Olfml2b, P4hb, Pabpc4, Pam, Pclaf, Pcna,
Pcolce, Pdcd5, Pdgfrb, Pdia3, Pdia4, Pfn1, Pgrmc1, Plagl1, Plod2, Ccn3, Postn, Ppib, Ppic, Prdx1, Prmt1, Prrx2, Ptma, Ptn, Ptp4a2, Pmp22, Ranbp1, Rapgef2, Rbbp7, Rhoa, Rhoj,
Rnd3, Rpl11, Rpl13, Rpl18a, Rpl23, Rpl23a, Rpl27a, Rpl39, Rpl4, Rpn2, Rps12, Rps15, Rps2, Rps20, Rps23, Rps27rt, Rps3a1, Rpsa, Rrm2, Ryk, Scd2, Sdc4, Sec23a, Serpina3g, Serpine2,
Serpinh1, Sh3bgrl, Shisa5, Slit2, Acat2, Sptbn1, Stmn1, Strn3, Stt3a, Stt3b, Sulf2, Sumo2, Svep1, Tagln, Tceal9, Tenm3, Tfdp1, Thbs1, Thbs2, Timp2, Tm9sf3, Tma7, Tmed10, Tmed2, Tmed9,
Tpm4, Tram1, Trp53inp1, Tspan3, Tuba1a, Tuba1b, Txndc5, Ugdh, Vcl, Vgll3, Ybx1, Ybx3

Down-regulated or lower (363):
1110038B12Rik, 1700123O20Rik, 2310076G05Rik, 2410002F23Rik, 2410006H16Rik, 4921524J17Rik, 6720475J19Rik, Abracl, Actg1, Actg2, Ajuba, Akap12, Akirin2, Aldh1l2, Amd1, Amotl2, Ampd2, Ankrd1, Ankrd50, Anxa1, Anxa3, Anxa5, Apex1, Arf6, Arl4c,
Arpc3, Asns, Ass1, Atf4, Atf5, Atp5f1b, BC022687, Bcat1, Bccip, Bhlhe40, Blcap, Btg1, C1qbp, Ca2, Ccn1, Ccn2, Ccn4, Cct2, Cct8, Cdc42ep3, Cdca4, Cdkn1a, Cdkn2b, Cebpb, Chac1,
Chchd2, Cited2, Ckb, Cks2, Cldn12, Cnih1, Cox6a1, Crabp2, Crk, Csf1, Csrp1, Cstb, Cstf2t, Ctla2a, Cyb5r1, Dancr, Ddit3, Ddx17, Ddx21, Ddx3x, Dnajb9, Dusp1, Dusp5, Dynll1, Eea1,
Eef1e1, Eef2, Egr2, Eid2, Eif1, Eif1a, Eif1b, Eif2b2, Eif2s2, Eif3a, Eif3c, Eif3d, Eif3g, Eif3j1, Eif4a1, Eif4a2, Eif4ebp1, Eif5, Erh, Ero1a, Errfi1, Esf1, Eva1b, F3, Fam98a,
Fem1b, Fermt2, Fez2, Fhl2, Filip1l, Flna, Foxc2, Frmd4a, Fth1, Ftl1, Ftl2-ps, Fus, Fxyd5, Gabarapl1, Gadd45a, Gadd45g, Gapdh, Gar1, Gars1, Gas5, Ghitm, Gjb2, Gm10269, Gm11847, GM19558,
Gm3150, Gm6788, Gm7334, Gm8096, Gng5, Gnl3, Got1, Gpx1, Gpx4, Grem2, Grpel1, Gsto1, Gtpbp4, H2bc22, Has2, Hax1, Hbegf, Herpud1, Hmga1b, Hmga2, Hmox1, Hnrnpf, Hnrnph1, Hsp90ab1, Hspa8,
Hspd1, Iars1, Id1, Ier2, Ier3, Ifi30, Ifrd1, Imp3, Il1rl1, Inhba, Ints5, Ipo7, Itga5, Itpripl2, Jagn1, Jun, Klf10, Klf13, Klf2, Klf4, Klf6, Klhl26, Kpna2, Kti12, Larp4b,
Leprotl1, Litaf, LOC100505088, Loxl2, Lrrc8a, Luc7l3, Magoh, Mak16, Map7d1, Mat2a, Mcl1, Mcts1, Mgll, Mid1ip1, Mir100hg, Mir22hg, Mrpl32, Mrpl43, Mrps22, Mt2, Psap, Mthfd2, Mybbp1a, Nars1, Ndufaf4,
Nhp2, Niban2, Nme2, Myc, Nop2, Nop56, Nop58, Npm1, Nrbf2, Nsmce3, Nsun2, Nuak1, Nucleolin, Nudt4, Nup62, Nupr1, Id3, Oser1, Pcbp1, Pck2, Pdap1, Pdcd6, Pfdn1, Pfdn6, Pgam1,
Pgk1, Phc2, Phf10, Phf23, Phgdh, Phlda1, Phlda3, Phldb2, Pisd-ps1, Pkm, Plaur, Plin2, Pnn, Polr2l, Ppid, Ppp1r15a, Ppp1r15b, Ppp1r18, Pprc1, Prg4, Psat1, Psma2, Psma4, Psmb4, Psmb5,
Psmb7, Psmd8, Psph, Ptgs2, Lars1, Rab9, Rabggtb, Rars1, Rassf1, Rbm7, Rbmxl1, Rhob, Rin1, Rnf111, Rpl19, Rpl22l1, Rpl27, Rpl3, Rpl35, Rpl36al, Rpl36a, Rpl6, Rpl7a, Rps21, Rps27l, Rps5,
Rrs1, Rsl1d1, Ruvbl2, S100a10, S100a11, S100a4, S100a6, Sars1, Sbds, Scpep1, Sec13, Serpinb6a, Serpine1, Sertad1, Sertad4, Sgk1, Shmt2, Skil, Slc20a1, Slc25a46, Slc29a1, Slc38a2, Slc3a2, Slc7a1, Slc7a5,
Slirp, Smim15, Snai2, Snhg1, Snhg12, Snhg3, Snhg4, Snhg8, Snord47, Socs5, Sqstm1, Srm, Srrm2, Srsf5, Suclg1, Taf9-ps, Tars1, Tgfb1i1, Tgif1, Timm10, Timm8a1, Timm8b, Timp1, Timp3, Tmem11,
Tmem126a, Tmem185b, Tmsb10, Tmsb4x, Tnfrsf12a, Tns3, Tomm5, Trib3, Trim32, Trim35, Tsc22d1, Tsr1, Ubc, Uqcrb, Uqcrc1, Utp3, Utp4, Vasn, Vasp, Vdac2, Vegfa, Vmp1, Wdr43, Wnk1, Wtap,
Xbp1, Yrdc, Ythdf1, Ythdf2, Ywhag, Zbtb18, Zbtb35, Zfas1, Zfp36l2, Zfp503, Zranb2, Zyx

Gene set: Rift Valley fever DOID-1328 mouse GSE18064 sample 875
Study: GSE18064
